Gene list: Mozavaptan_NCI-H2347
Species: Homo sapiens
Database: Harmonizome dataset Tahoe Therapeutics Tahoe 100M Perturbation Atlas
Description: Mozavaptan perturbation in NCI-H2347 cell line (Tahoe Therapeutics)
Set type: drug perturbation
Association: gene-drug perturbation associations by differential expression of gene following drug perturbation
Measurement: gene expression by RNA-seq

Increased expression (100):
- HSP90AB1 (heat shock protein 90 alpha family class B member 1)
- HSP90AA1 (heat shock protein 90 alpha family class A member 1)
- POTEF (POTE ankyrin domain family member F)
- ENO1 (enolase 1)
- CALR (calreticulin)
- HSP90B1 (heat shock protein 90 beta family member 1)
- BHLHE40 (basic helix-loop-helix family member e40)
- FN1 (fibronectin 1)
- HNRNPA2B1 (heterogeneous nuclear ribonucleoprotein A2/B1)
- PABPC1 (poly(A) binding protein cytoplasmic 1)
- PKM (pyruvate kinase M1/2)
- NPM1 (nucleophosmin 1)
- FTL (ferritin light chain)
- HNRNPA1 (heterogeneous nuclear ribonucleoprotein A1)
- TOP2A (DNA topoisomerase II alpha)
- RPS3 (ribosomal protein S3)
- MYH9 (myosin heavy chain 9)
- CTNNB1 (catenin beta 1)
- DSPP (dentin sialophosphoprotein)
- TPM3 (tropomyosin 3)
- ASPH (aspartate beta-hydroxylase)
- LDHA (lactate dehydrogenase A)
- HMGB2 (high mobility group box 2)
- EEF2 (eukaryotic translation elongation factor 2)
- HSPA8 (heat shock protein family A (Hsp70) member 8)
- RPS12 (ribosomal protein S12)
- FTH1 (ferritin heavy chain 1)
- TMSB4X (thymosin beta 4 X-linked)
- ADAM9 (ADAM metallopeptidase domain 9)
- NUP58 (nucleoporin 58)
- FAM13A (family with sequence similarity 13 member A)
- PCBP2 (poly(rC) binding protein 2)
- NAMPT (nicotinamide phosphoribosyltransferase)
- RNF145 (ring finger protein 145)
- G0S2 (G0/G1 switch 2)
- FXR1 (FMR1 autosomal homolog 1)
- ERO1A (endoplasmic reticulum oxidoreductase 1 alpha)
- CANX (calnexin)
- APLP2 (amyloid beta precursor like protein 2)
- MSN (moesin)
- YWHAZ (tyrosine 3-monooxygenase/tryptophan 5-monooxygenase activation protein zeta)
- UBA6 (ubiquitin like modifier activating enzyme 6)
- NFKBIA (NFKB inhibitor alpha)
- YBX1 (Y-box binding protein 1)
- SQSTM1 (sequestosome 1)
- RACK1 (receptor for activated C kinase 1)
- HNRNPH1 (heterogeneous nuclear ribonucleoprotein H1)
- RPL4 (ribosomal protein L4)
- CCNL1 (cyclin L1)
- CD9 (CD9 molecule)
- RPL12 (ribosomal protein L12)
- CENPF (centromere protein F)
- MAL2 (mal, T cell differentiation protein 2)
- GPX4 (glutathione peroxidase 4)
- MT2A (metallothionein 2A)
- NUCKS1 (nuclear casein kinase and cyclin dependent kinase substrate 1)
- PPP1R15A (protein phosphatase 1 regulatory subunit 15A)
- RBPJ (recombination signal binding protein for immunoglobulin kappa J region)
- RPLP0 (ribosomal protein lateral stalk subunit P0)
- HNRNPDL (heterogeneous nuclear ribonucleoprotein D like)
- CALM2 (calmodulin 2)
- S100A6 (S100 calcium binding protein A6)
- HSPA5 (heat shock protein family A (Hsp70) member 5)
- AREG (amphiregulin)
- RPS17 (ribosomal protein S17)
- TMBIM6 (transmembrane BAX inhibitor motif containing 6)
- ELF3 (E74 like ETS transcription factor 3)
- TBL1XR1 (TBL1X/Y related 1)
- PTP4A2 (protein tyrosine phosphatase 4A2)
- EZR (ezrin)
- TAGLN2 (transgelin 2)
- PTMA (prothymosin alpha)
- RPL17-C18orf32 (RPL17-C18orf32 readthrough)
- EEF1A1 (eukaryotic translation elongation factor 1 alpha 1)
- PDIA6 (protein disulfide isomerase family A member 6)
- KTN1 (kinectin 1)
- MKI67 (marker of proliferation Ki-67)
- GARS1 (glycyl-tRNA synthetase 1)
- DNAJC5 (DnaJ heat shock protein family (Hsp40) member C5)
- RPL35A (ribosomal protein L35a)
- FOSL1 (FOS like 1, AP-1 transcription factor subunit)
- CBX3 (chromobox 3)
- PSMD2 (proteasome 26S subunit ubiquitin receptor, non-ATPase 2)
- RAD23B (RAD23 nucleotide excision repair protein B)
- DHX15 (DEAH-box helicase 15)
- HNRNPK (heterogeneous nuclear ribonucleoprotein K)
- RPS8 (ribosomal protein S8)
- EIF4G2 (eukaryotic translation initiation factor 4 gamma 2)
- HSPA9 (heat shock protein family A (Hsp70) member 9)
- ITGB1 (integrin subunit beta 1)
- RPL37 (ribosomal protein L37)
- PGK1 (phosphoglycerate kinase 1)
- DDIT4 (DNA damage inducible transcript 4)
- RPS19 (ribosomal protein S19)
- SET (SET nuclear proto-oncogene)
- MATR3 (matrin 3)
- BNIP3L (BCL2 interacting protein 3 like)
- ANLN (anillin, actin binding protein)
- TFG (trafficking from ER to golgi regulator)
- RPS27 (ribosomal protein S27)

Decreased expression (100):
- ITGA2 (integrin subunit alpha 2)
- GAPDH (glyceraldehyde-3-phosphate dehydrogenase)
- ACTG1 (actin gamma 1)
- EXT1 (exostosin glycosyltransferase 1)
- SAMD4A (sterile alpha motif domain containing 4A)
- ZSWIM6 (zinc finger SWIM-type containing 6)
- LMO7 (LIM domain 7)
- SMURF1 (SMAD specific E3 ubiquitin protein ligase 1)
- ERBIN (erbb2 interacting protein)
- IGFBP3 (insulin like growth factor binding protein 3)
- EFNA5 (ephrin A5)
- LIMCH1 (LIM and calponin homology domains 1)
- DCBLD2 (discoidin, CUB and LCCL domain containing 2)
- FBXO32 (F-box protein 32)
- MYO1E (myosin IE)
- CD55 (CD55 molecule (Cromer blood group))
- UBE2H (ubiquitin conjugating enzyme E2 H)
- TM4SF1 (transmembrane 4 L six family member 1)
- ABL2 (ABL proto-oncogene 2, non-receptor tyrosine kinase)
- ARHGAP5 (Rho GTPase activating protein 5)
- VCL (vinculin)
- CTNND1 (catenin delta 1)
- ARID4B (AT-rich interaction domain 4B)
- SH3KBP1 (SH3 domain containing kinase binding protein 1)
- RASAL2 (RAS protein activator like 2)
- FNIP1 (folliculin interacting protein 1)
- ARIH1 (ariadne RBR E3 ubiquitin protein ligase 1)
- CDCP1 (CUB domain containing protein 1)
- NIPBL (NIPBL cohesin loading factor)
- FBXL2 (F-box and leucine rich repeat protein 2)
- AHNAK (AHNAK nucleoprotein)
- FBXO34 (F-box protein 34)
- PPP2R3A (protein phosphatase 2 regulatory subunit B''alpha)
- ALCAM (activated leukocyte cell adhesion molecule)
- BLZF1 (basic leucine zipper nuclear factor 1)
- TMEM165 (transmembrane protein 165)
- STRN3 (striatin 3)
- SOX4 (SRY-box transcription factor 4)
- S100A10 (S100 calcium binding protein A10)
- RAB11FIP1 (RAB11 family interacting protein 1)
- RALGPS2 (Ral GEF with PH domain and SH3 binding motif 2)
- ANTXR2 (ANTXR cell adhesion molecule 2)
- KDM2A (lysine demethylase 2A)
- LPP (LIM domain containing preferred translocation partner in lipoma)
- NUMB (NUMB endocytic adaptor protein)
- CDK13 (cyclin dependent kinase 13)
- ERC2 (ELKS/RAB6-interacting/CAST family member 2)
- ASH1L (ASH1 like histone lysine methyltransferase)
- ANKRD17 (ankyrin repeat domain 17)
- RAB1A (RAB1A, member RAS oncogene family)
- JMJD1C (jumonji domain containing 1C)
- AP3B1 (adaptor related protein complex 3 subunit beta 1)
- CCND1 (cyclin D1)
- INPP4B (inositol polyphosphate-4-phosphatase type II B)
- SEC22A (SEC22 homolog A, vesicle trafficking protein)
- CEP350 (centrosomal protein 350)
- VGLL3 (vestigial like family member 3)
- MICAL3 (microtubule associated monooxygenase, calponin and LIM domain containing 3)
- PATJ (PATJ crumbs cell polarity complex component)
- GNB1 (G protein subunit beta 1)
- CASK (calcium/calmodulin dependent serine protein kinase)
- SH3RF1 (SH3 domain containing ring finger 1)
- ARHGEF3 (Rho guanine nucleotide exchange factor 3)
- PLSCR1 (phospholipid scramblase 1)
- BASP1 (brain abundant membrane attached signal protein 1)
- MCU (mitochondrial calcium uniporter)
- PDLIM5 (PDZ and LIM domain 5)
- SMURF2 (SMAD specific E3 ubiquitin protein ligase 2)
- MON2 (MON2 regulator of endosome-to-Golgi trafficking)
- EGFR (epidermal growth factor receptor)
- NF1 (neurofibromin 1)
- RAB7A (RAB7A, member RAS oncogene family)
- TJP1 (tight junction protein 1)
- TMEM263 (transmembrane protein 263)
- TPT1 (tumor protein, translationally-controlled 1)
- ARHGAP20 (Rho GTPase activating protein 20)
- CD2AP (CD2 associated protein)
- NFKBIZ (NFKB inhibitor zeta)
- IGF2BP2 (insulin like growth factor 2 mRNA binding protein 2)
- TANC2 (tetratricopeptide repeat, ankyrin repeat and coiled-coil containing 2)
- MCTP2 (multiple C2 and transmembrane domain containing 2)
- NPEPPS (aminopeptidase puromycin sensitive)
- GNAS (GNAS complex locus)
- RICTOR (RPTOR independent companion of MTOR complex 2)
- WWTR1 (WW domain containing transcription regulator 1)
- LOC112694756 (uncharaterized LOC112694756)
- FCHO2 (FCH and mu domain containing endocytic adaptor 2)
- AFF1 (ALF transcription elongation factor 1)
- BMPR2 (bone morphogenetic protein receptor type 2)
- FBXO11 (F-box protein 11)
- NR3C1 (nuclear receptor subfamily 3 group C member 1)
- UBAP1 (ubiquitin associated protein 1)
- ATP11A (ATPase phospholipid transporting 11A)
- SVIL (supervillin)
- ELL2 (elongation factor for RNA polymerase II 2)
- ANKIB1 (ankyrin repeat and IBR domain containing 1)
- PALLD (palladin, cytoskeletal associated protein)
- IFI6 (interferon alpha inducible protein 6)
- BRAF (B-Raf proto-oncogene, serine/threonine kinase)
- BDP1 (BDP1 general transcription factor IIIB subunit)
